# PSH-003

Organism: Homo sapiens
Source: Enrichr library LINCS L1000 Chem Pert Consensus Sigs
Set type: genes differentially expressed after treatment with a drug or compound
Resource: https://maayanlab.cloud/sigcom-lincs/#/Download

Up-regulated or higher (242):
ABCG1, ACAT2, ADD3, ADGRF5, ADGRG2, ADI1, ANGPT2, ANGPTL2, ANK3, ANXA6, ARG2, ARHGDIB, ARL6IP5, ARMCX1, ARMCX2, ASRGL1, BANP, BEX3, BMP7, BOLA1, BPHL, BZW1, CALML3, CAP1, CAP2,
CBR3, CCNA1, CCNG1, CD200, CDHR1, CDKN1B, CFDP1, CGRRF1, CKAP4, CLDN10, CLEC2B, CLGN, CLNS1A, CLTB, CORO1A, COTL1, CP, CPE, CPNE1, CRABP1, CRABP2, CREB1, CSRP2, CXCL1, CXCL14,
CXCL3, CYFIP2, DACH1, DCLK1, DCX, DEGS1, DEK, DLK1, DNMT3B, DPYSL2, DSC1, EDNRB, EEF1A2, EFHC2, EGLN3, EIF5, ENPEP, ENPP4, ESR1, ETS1, EVI2A, F2RL1, FAR2, FBXO21, FCGBP,
FLG, FMO1, FOLR1, FRMD4B, FZD10, GAL, GALNT6, GAS2, GDI2, GIMAP6, GLB1L2, GPR143, GPR88, GSTT1, GUCY1A1, GUCY1B1, HADH, HAL, HEY1, HOXA7, HSPA2, HSPA8, IDH2, IFI16, IFIT1,
IGFBP1, IL1B, IL6R, IMPACT, IMPDH2, INAVA, INHBB, INSR, KLK10, KPNA2, KRT1, LAMP5, LRRC49, MAGED2, MAP2K6, MATN2, MBP, MCTP1, MECOM, METTL9, MLLT3, MMP10, MMP3, MYO5C, NAV2,
NDC80, NEFM, NELL2, NFIB, NID1, NMNAT2, NPDC1, NPTX2, NSG1, NUCKS1, NVL, OLFM1, OXR1, PAEP, PAK1, PCCA, PCP4, PCSK1N, PDE10A, PDZD2, PEG3, PELI1, PGAM1, PGLS, PHYH,
PIMREG, PIP4K2A, PKP2, PLAC8, PLEKHA5, PLK1, PLK2, PLXNC1, PMCH, PMEL, PODXL, POGLUT2, PQBP1, PRKACB, PROM1, PRR5L, PRUNE2, PTHLH, PWP1, PYCARD, QPRT, RAP2A, RASL11B, RBBP8, RBM3,
REPS2, RGS3, RGS5, RNASEH2A, RPA3, RRM1, RTN2, RTRAF, RYBP, SCAND1, SCG5, SCGB2A1, SDC2, SELE, SIGIRR, SIX2, SLC25A6, SLCO4C1, SLPI, SNRPE, SNX7, SPA17, SPINK5, SRSF3, ST3GAL6,
STC1, SUV39H1, TBC1D16, TBC1D8B, TFAP2A, TFF1, TFF3, THAP12, TIMM9, TMEM45A, TMPRSS3, TMX1, TNNT1, TOX3, TPBG, TPPP3, TRAF5, TRIM14, TRPS1, TSPAN12, TUBA1A, TUBB2B, TUBB6, TWIST1, TYRP1,
UCP2, USP13, USP6NL, VNN1, WARS2, WFDC2, WSB2, WT1, YEATS4, ZBED8, ZIC1, ZNF165, ZNF302, ZNF329, ZNF91, ZNF93, ZW10

Down-regulated or lower (246):
ORM1, ENAH, FTH1, ADH1B, CEACAM6, MAGEA4, JCHAIN, DNAJA3, FABP4, APOC1, TPSB2, ELL2, RBM6, OLFM4, DEPP1, GPD1L, MLXIP, CAV2, DUSP5, AKR1B1, MINK1, MKNK1, DSP, TGM2, AKR1C2,
CSF2RB, GZMB, NAMPT, MAGEA1, C1S, CST3, AKR1B10, RNASE3, ALDH1A1, SRC, ALOX5AP, FBXL12, GPATCH8, CD38, MAGEA6, KRT5, SLC24A3, ASNS, ATP5MF, CITED2, ITGA7, PRG2, LEPR, APOD, CA2,
SLC16A1, NAT9, KTN1, TCL1A, SLC26A2, SFRP1, LRP1, F3, SERPINA1, SATB2, CD177, RERE, ATP5PD, ADIRF, GLUL, EMP3, SFTPB, MT2A, SDF4, GCLM, KANK1, CHI3L1, MS4A3, CCL5, LMOD1,
GNLY, FGFR3, NR2F1, ZFP36L2, G6PD, RRS1, KLRB1, MALL, S100A9, KRT19, MT1E, MT1G, SLC4A1, CYP1B1, ADRB2, S100A12, MBD2, SEL1L3, COG5, MTMR11, GSTP1, LTF, KRT18, TPSAB1, SCD,
AKAP12, GCLC, SEC14L1, VAMP3, EFR3A, EPHX1, SPRED2, SERPINB2, SERPINA3, HDC, CLC, CCNL2, ELANE, CYBB, CES1, TF, MGST3, PGD, ID4, AZU1, CAPG, AKR1C3, DNAJC6, TP63, DMXL2,
BUD23, COL5A2, PHLDA1, MTA1, PAPSS1, MGP, FADS3, LYZ, IGFBP5, ABCA8, GM2A, FN1, FUCA1, NR3C1, NUP85, TRAM1, PGC, SCPEP1, ZMAT3, ECHDC2, LGALS3, CDKN1A, ABCC1, MYBL1, HSPA1A,
CNOT4, RRBP1, ADM, POU2AF1, PLBD1, MT1H, COL4A5, NPIPA1, CFD, SFTPD, CLU, S100A8, VWA8, FKBP11, CDK6, MT1HL1, EFEMP1, PER1, TGFBR2, CHIT1, CYB5A, PILRB, LTBP2, STX1A, CEACAM7,
AQP1, AIM2, ID2, IRS2, TSPAN13, CSTA, GSAP, SIK1, IL32, MAMLD1, PGGHG, PMP22, APLP2, SOX9, CAPRIN2, DLX2, ITGBL1, AKR1C1, PSG5, KRT13, ADH5, AHSP, CPA3, JMJD6, MT1M,
DEFA4, HERPUD1, ITGA6, SNRNP70, HGS, CXCL10, HBD, TPM2, FEZ1, HBB, PGRMC2, FOXC1, BEX1, MAGEB2, SCD5, CALR, TNFRSF17, VAMP1, DKK1, CPD, SLC4A4, NR4A1, ITK, REG3A, SGK1,
CTSB, GALNT7, ANKRD27, MS4A1, IFI30, PRF1, MAGEA3, KRT7, MT1X, DHRS3, SLC1A3, SSX1, HMOX1, EIF5A, EIF2AK1, MBOAT7, TM4SF4, ELN, SFTPA2, UCHL1, NLRP2
